Set: GSE101239 3 V 2 VALPROIC ACID MOUSE
Species: Mus musculus
Database: Enrichr library RummaGEO DrugPerturbations 2025
Study: GSE101239
Set type: genes differentially expressed after treatment with a drug or compound
Resource: https://rummageo.com/

Up-regulated or higher (651):
Eid3, G3bp2, Slc4a11, Tbx21, Tprn, Lamp5, Nsd2, Cdhr2, Otof, Angptl8, Cdk5r1, Insm2, Cacna1a, Cda, Dkkl1, Cpa1, Ntn5, Neurod2, Tmprss11d, Amer3, Pde10a, Tomm20, Lmnb1, Helt, Adad1,
Pkd1l1, Acvr1c, Sst, Fabp5, Kctd5, Ppp1r1a, Rnf182, Adamts18, Rab6a, Amhr2, Srgap3, Aldob, Ccn4, Lamb1, Rab6b, Mafa, Kdm4d, Cacnb3, Mzb1, Stx19, Homer2, Rnase10, Sack1c, Mab21l1, Pdzd4,
Hgf, Sox21, Tgm7, Fabp3, Fbxl13, Taf2, Nanos1, Mtf2, Drd5, Acsm3, Magel2, Ntrk1, Lhx9, Gpr160, Gpat2, Rnf39, Cckbr, Onecut1, Septin9, Tnfrsf21, Nr4a3, Kcnq2, Evl, Specc1, Gng14,
Vash1, Wdr27, Epha7, Ccn6, Etf1, Aplnr, Cubn, Lypd5, Htr1f, Htr2a, Il17b, Rbm3, Optc, Lpar5, Il31ra, Gng2, Barhl2, Mycn, F13a1, Nlrc4, Cbln2, Tcf25, Tmem79, Glp1r, Cxadr,
Fabp7, Slc29a4, Gas2l2, Pdcd1lg2, Topbp1, Akap14, Gabbr1, Ppp6r2, F2rl3, Dsc2, Sema5b, Actbl2, Ywhaz, Sec16b, B4galnt3, Ca9, Akt1, ZNF408, Or2k2, Rgs13, Slc1a4, Myrfl, Rab17, Gys2, Vit,
Tenm4, Ccr2, Dnajc5, Fzd1, Pea15a, Batf3, Ptpn7, Mfhas1, Ccl24, Mboat4, Bid, Cyrib, Kmo, Elf5, Tnc, Tfap2b, Tmc3, Rec114, Phf24, Hcn4, Tnfrsf19, Fbxo24, Myh3, Tacr3, Wdr47,
Pilra, Ago1, Dnmt3a, Nr1i3, Slc22a7, Lin28b, Chrne, Nfix, Dact1, Trub2, Smim31, Fhl2, Kcne2, Myl1, Slco5a1, Spata17, Serpinf2, Rps6ka2, Plxnd1, Islr2, Iqcn, Jsrp1, Plod2, Zfp704, Epha4,
Prr15l, Hdgfl3, Ttyh3, Clmp, Sh3gl2, Ptchd4, Epx, Prelid2, Trh, Scx, Il12a, Timm8a1, Nhlh2, Ackr2, Sstr2, Nrn1l, Rhbg, Bhlha15, Fam162b, Mapre1, R3hdml, Ttc28, Mlip, F2rl2, Spaca1,
Syncrip, Olfm1, Rec8, Nt5c1a, Lyve1, Cdk4, Dcaf7, Mex3c, Spsb4, Cdh12, Rhoq, Rreb1, Misp, Ndnf, Aanat, Ppfia4, Dpysl5, Cybb, Kcns1, Tmem184a, Pcbp4, Slit2, Rtp3, Rgs6, Rgn,
Map7d3, Asb17, Neurod1, Ahnak2, Trhr, Large2, Rgmb, Gpr31, Slc3a1, Kcnab2, Nol4l, Ltb4r2, Htr2b, Epha6, Tmem202, Erln, Cd24a, Epb42, Ipmk, Cacna1g, Csdc2, Cfap157, Eif4g2, Epgn, Frmd5,
Gabrq, Klhl7, Thsd7b, Mpo, Tspan9, Sorl1, Actg1, Sgcb, Vdr, Popdc3, Gpam, Slc10a5, Pthlh, Hmgcs1, Nxnl2, Drc5, Prr19, Crlf1, Fat4, Ly6g6d, Sephs1, Hcrtr1, Fbxo11, Dpysl4, Igf1,
Slc4a4, Mfap4, Calb2, Lrig1, Jph3, Ptprf, Itprid1, Epn3, Hcrtr2, Il17f, Nrp2, Ppm1j, Spocd1, Cimap1a, Opn3, Tnfaip8l3, Gnrh1, Glod5, Stkld1, Cbx3, Cfap263, Kcnk4, Lrrc26, Kras, Prrx2,
Ackr4, Limch1, Slc17a8, Tex26, Pof1b, Kcnh6, Gxylt2, Oprd1, Sec31b, Gnaq, Dyrk1a, Eno4, Rragd, Lrit3, Zmiz1, Rtca, Vsx1, Mfap5, Cntn2, Epb41, Dcc, Rnf38, Marchf10, Htr7, Myoc,
Top2b, Grip1, Cidea, Ankdd1a, Htr6, Dclk3, Lrp8, Mras, Nefh, Stmn2, Stox2, Elavl3, Zfand5, Tlx3, Ngfr, Aqp1, Dync1i1, Fasl, Ephb2, Pkd1l3, Limk1, Spag17, Sphkap, Prok1, Mbnl3,
Prom2, Zdhhc21, Il9r, Tdg, Ms4a12, Spast, Pank3, Bmp8b, Tomt, Gcgr, Bhlhe22, Ctnnbip1, Tespa1, Cftr, Scn4b, Lta, Srpx2, Mip, ZNF648, Nrep, Erc2, Reln, Slc26a7, Trim35, Nfib,
Arnt2, Pogk, Morc1, Plek2, Tmprss2, Zfp512b, Tbc1d16, SPATA31F1, Selenoi, Irag2, Ankmy1, Prdm8, Gdf10, Jpt1, Wnt9a, Timp1, Cnih3, Camsap1, Ccdc188, Abca13, Crmp1, Angptl4, Tmod1, Slc38a4, Mex3a,
Slc35d3, Usp44, Zdhhc16, Gja8, Epha1, Sgpp2, Bcl2l15, Me1, Gabra2, Tshb, Panx1, Ly6g6c, Pnpla1, Map3k10, Myl2, Meioc, Padi3, Sox12, Zcwpw2, Spmip7, Deup1, Fgf5, Cnga4, Mgarp, Rtn4rl2,
Cenpb, Olfm4, Ankrd13b, Sh3bp5, Cfap90, Siglec1, Ccin, Tigit, Tgm1, Traf3, Slc17a6, Rtn1, Cnga2, Hk3, Cass4, Adgrb3, Samd3, Neurod6, Ern2, Fmo4, Lck, Jhy, Gfy, Hs6st3, Caln1,
T, Mvb12b, Ptgs2, Npsr1, Hpse, Socs2, Myom3, Cacna2d2, Drd1, Fgfr4, Smim36, Trim9, Pfkfb3, Dyrk2, Haao, Tex52, Dgcr2, Ccr1, Phc1, Mctp1, Ttc6, Gna14, Wiz, Ykt6, Cyria,
Ppp2r2c, Tmem102, Celf4, Mybpc2, Nme8, Hsf5, Ccdc87, L1cam, Nps, Henmt1, Lpcat1, Dcst2, Rag1, Hoxa7, Gdpd2, Lancl1, Dhcr24, Foxr2, Plaa, Spmap1, KIAA1549L, Pparg, Flt3, Vldlr, Pax4,
Fam178b, Cxcl17, Chd3, Cdh9, Pik3r3, Gpr151, Bzw2, Ina, Atrnl1, Fgf9, Lrrc8b, Pdyn, Atoh7, Kitl, Rspo3, Pdzd9, Or10a4, Msh4, Irs4, Acoxl, Kif2a, Rnf145, Ncan, Samd11, Myo3b,
Nup62cl, CCT8L2, Plekhg1, Igfbp6, Cacna1h, Cfap299, Epsti1, Adgrb2, TP63, Adgrl2, Ccl22, Vill, Syce1l, Id3, Rspo1, Ms4a4a, Ttc39a, Itpka, Nsg1, Scgn, Itga6, Gsg1l, Ankrd44, Syt7, Svep1,
Rnf130, Stat3, Tdrd5, Trib2, E2f3, Gpr83, Plbd2, Cfl1, Chrna3, Tmprss6, Ccdc6, Camk2g, Fyb2, Tlr9, Msx2, Ralgapb, Cyp4b1, Klhdc8a, Mylk2, Pak1ip1, Trhde, Adgrf4, Cck, Tnnt3, Bmp3,
Strap, Csrnp2, Rspo2, Mapk6, Omp, Tgfb2, Cd36, Uhmk1, Prss57, Esr1, Cacna2d3, Alkal2, Insl3, Tlcd4, Lhfpl4, Guca1b, Snn, Rnf157, Inhbc, Hira, Dusp2, Fxyd6, Tcea3, Bcl7c, Plxna4,
Acmsd, Lmod3, Acaa1a, Nek6, Ywhag, Hpdl, Sycp3, Usp22, Nkx2-1, Brip1, Grin2a, Camk2b, Oca2, Epha8, Reep1, Fkbp10, Cmpk1, Cacng3, Gpr173, Ankrd55, Inhbe, Aqp4, Azin1, Dlk1, Fam81b,
Otx2, Tktl2, Tomm70a, Erfe, Fam167a, Hepacam2, Vash2, Slc26a4, Slc28a3, Marcksl1, Oxtr, Glp2r, Hmgcr, Selenov, Gdf5, Gpc1, Pnoc, Zbtb18, Wif1, Hcar1, Prss38, Atp8b3, Slco2a1, Arhgap20, Usp6nl,
Ppp1r42

Down-regulated or lower (654):
Zcchc24 Tln1 Itga9 Hnrnpm S100a10 Mok Enpp2 Sdf2l1 Tob2 Polk Arhgef15 Tmem107 Clic1 Oplah Gab1 Rhob Axl Zhx2 Myh7b Amigo1 Cnn2 Lrrtm3 Gpr17 Steap3 Grb14
P2rx7 Plekhb1 Tmem63a Tmem278 Ucp2 Arap2 Cdk6 Baz2b Il34 Itsn2 Per3 Hspa12b Ift81 Ostf1 Kazn Hspb1 Nap1l5 Manf Numa1 Map1a Ntn1 Htra1 Chpt1 Rpn2 C2cd3
Gucy2f Slc22a4 Tmtc2 Gatm Myh9 Hdhd2 Insm1 Sowaha Gpc5 Xdh Wfdc1 Afap1l2 Ttf1 Zbtb38 Klf4 Atp2a3 S100a1 Tmem176b Gabarapl2 Canx Thrb Ddit3 Pbx1 Itgb5 Ghrl
Pdgfb Kctd4 Ascc1 Dpyd Inpp5a Isyna1 Fbln1 Nek7 Fkbp2 Tmem9b Tspyl1 Hspa5 Ppfibp1 Col11a2 Bbs9 Lrrc1 St7 Nxph1 Camk2n1 Sox6 Rnf213 Apod Plxdc2 Tnfrsf1a Pllp
Faim2 Smox Entpd1 Letm2 Cav2 Zcchc7 Mga Kifc3 Tafa1 Tmem253 Chst11 Creld1 Boll Tap2 Qpct Ccnd1 Synrg Sec62 Cimap1d Rab28 Plxnb3 Dennd2b Asic4 Rsu1 Spock1
Pakap Fam107a Spon1 Tpp1 Comt Cdkn2c Ifngr1 Efcab14 Cdk2ap2 Stt3a Pals1 Samhd1 Nampt Scrg1 Pitpnm2 Timp3 Stip1 Pnpla7 Lamc1 Pacsin3 Gpr37l1 Mia2 Abat Rasgrp3 Adam15
Sox18 Adam22 Btg2 Idua Dennd4b Kdm5c Rin2 Rbm10 Tie1 Zfp366 Fam174b Myo1c Rarg Cdh5 Scamp2 Pmepa1 Mitf Xylt1 Fam98c Lrp1b Card10 Galnt10 Tmem86a Lrp1 Acot11
Anxa4 Bhlhe41 Epn2 Nr1h3 Dlc1 S100a16 Cobll1 Sparc Ntsr2 Pla1a Csrp1 Trim56 Hspa8 Bcap31 Aspn Vgf Elavl4 Ctcfl Flt4 Col27a1 Nwd1 Hsph1 Prune2 Peak1 Dtx3l
H6pd Fos Itpr2 Cntn6 Itpr1 Jam2 Zfp36l1 Pde8b Kndc1 Sri Dock10 Extl1 Als2cl Atp6v0e Hsd17b11 Srf Pex6 Gm21992 Tmem132d Esam Trpv2 Pdia6 Cthrc1 Ackr3 Bltp1
Rps27a Dgka Abt1 Atp13a5 Trim25 Czib Mroh1 Abcc9 Gldc Mtrf1l Ldlrad4 Cd34 Adora1 Ltbp4 Sigirr Clvs1 Arhgap27 Icam2 Lpcat2 Gprc5c Slc9d1 Lsr Xaf1 Cyld Gpt2
Zfp182 Sebox Adgrf5 Pard3 Txnip Trps1 Smco3 Gng7 Ift80 Pck2 Rgs1 S100a11 Trh Tns2 Slc6a20b Kif6 Cystm1 Snx16 Matn4 B2m Megf11 Rnf13 Zmynd8 Lonp2 Syne2
Rftn2 Cldn11 Sema3d Cdh6 Septin8 Tns1 Ptbp3 Nos3 Neu4 Ucn Epas1 Hlf Ermn Eomes Smim3 Vstm4 Efs Ly6e Ece1 Rhog Smc3 Sdf4 Tsc22d3 Slc52a3 Ech1 Nr1d1
Cp Utrn Gtf2i Hexa Ube4a P4ha1 Tm4sf1 Tpm1 Slc2a1 G0s2 Nbeal1 Omg Smc1a Vps13a Zdhhc1 Lamc3 Nts Gpld1 C1ql1 Unc5c Arap3 Def6 Gucy1b1 Tinagl1 Gabra3
Hspa1a Itm2a Qng1 Cables1 Glmp Abcc6 Klf6 Stard13 Slc22a8 Arhgap29 Ldhd Ecm1 Plp1 Syde1 Septin4 Ramp1 Myo1d Slc19a1 Kcnj16 Cspg4 Otud1 Magt1 Sipa1 Pcdh15 Phactr3
Prkcq Odc1 Dnah2 Ube2ql1 Snx33 Nr1d2 Supt6 Scn1a Tmed5 Mbp Slc38a6 Adgre5 Kcne4 Igflr1 Hnrnph3 Ptpre Smarcal1 Trim16 Anxa3 Bcam Hey2 Dscam Ralbp1 S100b Sox10
Arhgef6 Sncg Tom1l2 Dynll1 Clmn Trim17 Arhgap22 Kptn Sgms1 Egflam Endod1 Skida1 Per2 Msrb3 Crim1 Mrc2 Igfbp3 Txndc16 H2ac25 Phactr2 H1f2 Gsn Cyyr1 Selenop Junb
Ppip5k1 Arpc1b Esyt2 Lrrtm4 Btd Pid1 Fa2h Septin7 Emc7 St3gal6 Tspan2 Smim32 Nkx6-2 Mfsd2a Srms Dnajb2 Zmym1 Syne1 Snapc5 Cd81 Slc26a1 Zmat5 Dnah5 Sema3e Arsb
Tmem204 Serinc3 Arhgap31 Cc2d2a Pdgfra Ahnak Kcnk13 Sbds Dnajb1 Sema3g Asap1 Adgrl4 Srarp Fmod Tmem200b Cys1 Lgals9 Nipal3 Amotl2 Gpc3 Gria3 Foxc1 Hnrnpc Eng Pnma8c
Xbp1 Coxfa4l2 Sorbs3 Atp2b2 Zfp488 Ctsd St6galnac2 Parp4 Vcan Prickle2 Nfatc2 Chadl Pet117 Adgra2 Olig1 Itgav Arhgef10 Erbb3 Ppm1m Cdc42ep1 Srbd1 Akap12 Rgs4 Lgi1 Fgf12
Arrdc3 Tbx3 Wars2 Ercc6l2 Pdk2 Cast KIAA0586 Ca2 Inpp4b Ccdc141 Limd1 Caskin2 Tjp1 Slc1a5 Jam3 Eogt Tmem179 Pip4k2a Cobl Pde4c Filip1l Rtkn Sod3 Cdh19 Lix1
Acta2 Egr2 Fn1 Pear1 Tek Plekha2 Brinp3 Zscan2 Egr1 Dock6 Cap2 Ampd3 Fas Cgnl1 Cpeb3 Helz2 Abcg2 Pde2a Foxq1 Loxl3 Tgfb1i1 Kctd21 Zc3hav1 Tmtc1 Cnp
Grm7 Snx1 Dcdc2a Hip1r Errfi1 Ier2 Pcsk2 Tmem125 Sirt2 Pik3ip1 Dusp1 Cers5 Cln3 Phlda3 Enpep Fam120b Selenon Pex5l Pdia3 Ehbp1l1 Ifit2 Tmem132b Abcc4 Col20a1 Dock9
Vxn Gpr146 Gramd1c Inhba Gjb6 Creld2 Dlgap1 Rapgef5 Fam114a1 Phkg1 Cryab Csmd3 Sik3 Lama2 Ctsf Sel1l3 Tecpr1 Megf8 Vcl Bco2 Edil3 Hdac6 Dusp6 Phlda1 Dst
Elovl7 Ephx1 Jcad Atxn1 Mag Rhoc Lgals8 Lima1 M6pr Cd164 Pim3 Hmcn2 Mtmr10 Odr4 Sgsm1 Slc19a3 Acsl3 Jun Bbs1 Pxdc1 Gjc3 Lats2 Plppr5 Nherf2 Hsp90b1
Hsd11b1 Colec12 Rrbp1 Cpap Itpripl2 Unc93b1 Itih3 Bcl6 Klf2 Scfd2 Rad52 IFI27L2 Ntrk2 Prkca Tmem255a Idh3g Rapgef3 F11r Cfh Flii Itpkb Kank1 Mtpap Cpox Plekhf1
Fosb Fry Calr Gabarapl1 Ghdc Vps13d Armh4 Mylk Mmrn2 Gprc5b Gltp Tsc22d1 Jund Atp10a Map7 Sulf2 Dync2li1 Spry4 Jag1 Kcnmb1 Myadm Maoa Fxyd1 Retreg1 Sh3bp4
Trpc3 Cd82 Asic2
